# CDK15

Organism: Homo sapiens
Source: Harmonizome dataset LINCS L1000 CMAP CRISPR Knockout Consensus Signatures
Set type: gene perturbation
Association: gene-gene associations by differential expression of gene A following perturbation of gene B
Measurement: gene expression by L1000 assay

cyclin-dependent kinase 15.  (NCBI Entrez Gene Database, 65061)

Increased expression (249):
RPS4Y1, BHLHE41, FABP4, SRGN, EIF1AY, MAGEA3, SRPX, FCGBP, KRT7, JCHAIN, LGALS13, KRT14, GRB7, TIMP4, PUF60, LY75, CXCL5, CSTA, SELL, RUNX3, CD36, CD40, ADGRG2, SYNM, CAV1,
KDM5D, GOLGA8H, LSM5, ALCAM, DDX3Y, RXYLT1, ADGRG6, ZNF185, CASP10, PIP, STK10, TNFRSF1A, IRS2, CFD, TM4SF4, PSCA, ITGB4, AKR1B10, SERPINB5, TGFBI, AQP1, ARMCX6, CXADR, SIK1, GPM6B,
SORBS1, KYNU, CYP4B1, SERPINB9, GPM6A, AZGP1, ZBTB20, MID1, MAGEA12, NTRK2, ACKR1, SOX9, S100A7, CHPT1, SDC1, MCAM, DAXX, PLXNC1, PWP1, FABP7, INAVA, DCHS1, TP63, PRUNE2, KRT15,
LAMA5, ITIH5, RTN1, CLCA2, CLDN5, NID1, ZMYND8, ID4, TBC1D31, CLU, FGFR1, TNFRSF25, GSDMB, FKBP4, LINC00623, LIMCH1, GNA11, COL11A1, CALML5, SRC, NLGN4X, MTA1, SCNN1A, KRT23, HCRT,
S100A8, MMP7, GARRE1, SPOCK2, FABP5, IL18, KLHL21, CFH, DGKZ, TACSTD2, DCN, MEOX2, MICALL2, KRT81, LZTFL1, FASN, S100A2, CAV2, CALML3, CHRDL1, AEBP1, LCP1, AQP3, GOLGA8A, IFI16,
IL15, TM4SF1, ASPH, GIMAP6, C1R, TSPO, QPCT, HMGCS1, ELF1, ADD3, PTPRZ1, SPINK2, FXYD5, IL13RA2, SPON2, CRYBG1, MGLL, CD320, NUDC, GGCT, SCGB2A2, IGF2BP2, ECM2, SORL1, SMAD2,
CIRBP, TCN1, GPX3, ITGA3, LGALS4, PERP, GPX2, FAM13A, ANOS1, INHBB, NEDD9, APOLD1, TFAP2C, HMGA1, UFM1, SPARC, PCSK5, GJA1, OPN3, MIA, PRKCA, MARCKS, CX3CL1, F5, NNMT,
CDIPT, NCOR2, ATG3, GBP1, CP, CSGALNACT1, CDH5, IGFBP4, DSC2, TNFRSF17, LRP4, FBLN2, FZD10, DEPP1, ADIRF, CDH6, ORC1, MARCKSL1, AGTR1, COPS7A, KRT10, AOX1, DUSP5, ARMCX3, C1RL,
TAX1BP1, KLK10, HOPX, PDZRN4, ETFB, MAP3K5, BTN3A3, NLRP2, TMEM100, JAG1, TCIM, KRT8, CRIP2, ALOX5, ARNT2, WFS1, AOC3, SERPINE2, NRCAM, SPAG16, EGFL6, CREBL2, ALDH1A1, KAZN, EDNRB,
RCAN1, ADH1B, TDO2, KRT13, RARRES2, TMX4, IGLL1, CRISPLD2, PXDC1, DPYSL3, KLK8, ACTN1, SLC43A3, SLPI, CKAP4, SELE, FAM111A, NFIB, C1S, PTP4A2, LAMB3, DIPK1A, DCXR, GPR87

Decreased expression (250):
CD9, XIC, ENC1, SYT1, ALDH1A3, NPY, CITED2, ENPP2, SIRT3, RAD51C, CA12, YWHAH, ADCY9, POSTN, FXYD3, MAPK1, GPR37, SLC16A1, OXA1L, UNC13B, IFI30, PEG10, IFITM1, H2AC25, BLTP2,
IDI1, COL4A5, PCNA, TMEM126B, HPRT1, NRGN, KCNJ2, SULF1, MXRA7, BEX1, PCSK6, DNAJB6, STK39, SYNE3, CA2, H1-0, NPRL2, TYMS, CD22, FUCA1, AGAP1, TTN, ETS1, PTP4A1, HSPA1A,
NMD3, RNASE1, MDM2, BTG2, RANBP1, CDC45, SNAP25, MAP4K4, PIN1, PTPRD, LRIG1, TPBG, AUTS2, MB, TNNT1, PPM1H, GNA13, BIK, SVIL, GAB2, IGFBP5, PCLAF, PAIP2B, SATB2, WFDC2,
BAG2, THBS1, SELENOT, ADCY1, LTBP1, SLC26A2, RHOB, MMP9, GREB1, LDOC1, SNRNP25, RNF130, GLUL, MYL6B, GALNT12, ESR1, SERPINH1, SHTN1, PHYH, PUDP, SCARB2, CACNA1A, STC2, CKS2, PRDX2,
ARPP19, ACLY, SPTSSA, OSBPL1A, RIMS3, ACTN2, NNT, PIK3C2B, CTSH, EDEM3, IFITM3, B3GNT2, ATG5, STMN2, EXOC5, POLR3K, PGBD5, NRAS, ATP5MJ, GPC3, PRKAR2B, ANPEP, AK5, ATP8A1, SPIN1,
TFF3, DLG1, CHKB, DSP, CD74, ISG15, P2RX5, ABAT, ADGRL2, RTL8C, CSNK1A1, DKK1, TRIM13, COLEC12, FUT8, SPRY2, IFIT1, EFHD1, PTGIS, MGAT2, EREG, S100A14, PAK1, IRF9, NREP,
HIPK3, TMSB15A, LPAR1, DDN, SH3GL3, NDP, CACNA2D2, GATA6, AK1, CRLF1, TNNC2, SLC25A13, RTN2, TIMM8B, GINS2, MYL1, ATP6V1F, SUPV3L1, MAG, PYCARD, IPO13, MCM6, PTPRN2, RHOBTB1, KDELR3,
NQO1, RGS4, CPM, LYN, ZMIZ1, ABHD17B, SDC2, MYB, TMEM131L, FIS1, ATP11B, NPC2, TGIF1, TLE4, RBFOX1, CRABP2, RASGRP1, PPP4R3A, SPATS2L, MRPL17, RAB40B, CLDND1, STK24, MIR22HG, ZIC1,
ASCL1, RGS10, SNAPC3, MPP1, RBX1, NBPF10, CDK18, CAPN3, SCD5, SGK1, CTSV, PIP5K1A, DAZAP2, ATP5F1C, RAB17, GOT1, ADAM10, SRSF1, CRABP1, TPD52L1, MRPL40, TLK2, H2BC9, PSMB5, F12,
LAMP5, LGALS2, GULP1, MGP, CCNA2, IDS, SERPINI1, PHACTR2, HCK, SGCB, CST7, FAM171A1, HOXA10, ABI2, PTPRO, POLE2, TSPAN1, SCG5, ATP6V1E1, TSLIG2, NFYA, MAP2K1, EGR3, RAB23, MEIS2

Link: https://ncbi.nlm.nih.gov/gene/65061
